Organism: Homo sapiens
Source: Harmonizome dataset CMAP Signatures of Differentially Expressed Genes for Small Molecules
Set type: small molecule perturbation
Association: gene-small molecule associations by differential expression of gene following small molecule perturbation
Measurement: gene expression by microarray

Increased expression (97):
- ALDOB (aldolase, fructose-bisphosphate B)
- CA1 (carbonic anhydrase 1)
- NOP14-AS1 (NOP14 antisense RNA 1)
- RNF17 (ring finger protein 17)
- COL14A1 (collagen type XIV alpha 1 chain)
- SCN5A (sodium voltage-gated channel alpha subunit 5)
- TRANK1 (tetratricopeptide repeat and ankyrin repeat containing 1)
- SPRR2B (small proline rich protein 2B)
- MYL4 (myosin light chain 4)
- ART1 (ADP-ribosyltransferase 1)
- CD70 (CD70 molecule)
- NBL1 (NBL1, DAN family BMP antagonist)
- ABCC3 (ATP binding cassette subfamily C member 3)
- PSD4 (pleckstrin and Sec7 domain containing 4)
- PRELP (proline and arginine rich end leucine rich repeat protein)
- WHRN (whirlin)
- CCDC181 (coiled-coil domain containing 181)
- BICDL1 (BICD family like cargo adaptor 1)
- NPAS2 (neuronal PAS domain protein 2)
- LINC00597 (long independently transcribed non-coding RNA 597)
- AGRP (agouti related neuropeptide)
- SPTLC3 (serine palmitoyltransferase long chain base subunit 3)
- ATP2B4 (ATPase plasma membrane Ca2+ transporting 4)
- NCAM1 (neural cell adhesion molecule 1)
- KHSRP (KH-type splicing regulatory protein)
- CD209 (CD209 molecule)
- NKX2-8 (NK2 homeobox 8)
- CYP2C9 (cytochrome P450 family 2 subfamily C member 9)
- PLVAP (plasmalemma vesicle associated protein)
- FSCN1 (fascin actin-bundling protein 1)
- GHRHR (growth hormone releasing hormone receptor)
- FLJ11292
- HLA-DRB6 (major histocompatibility complex, class II, DR beta 6 (pseudogene))
- SPATA1 (spermatogenesis associated 1)
- UNC5B (unc-5 netrin receptor B)
- IGHG1 (immunoglobulin heavy constant gamma 1 (G1m marker))
- RGS12 (regulator of G protein signaling 12)
- CDK12 (cyclin dependent kinase 12)
- ATF6B (activating transcription factor 6 beta)
- YY2 (YY2 transcription factor)
- HTR1F (5-hydroxytryptamine receptor 1F)
- TYRP1 (tyrosinase related protein 1)
- MMP14 (matrix metallopeptidase 14)
- PCDHB12 (protocadherin beta 12)
- HPSE2 (heparanase 2 (inactive))
- SRSF7 (serine and arginine rich splicing factor 7)
- DYRK1A (dual specificity tyrosine phosphorylation regulated kinase 1A)
- MTCL2 (microtubule crosslinking factor 2)
- OMD (osteomodulin)
- KLK1 (kallikrein 1)
- SYBU (syntabulin)
- INSR (insulin receptor)
- PLXNA2 (plexin A2)
- EXOSC2 (exosome component 2)
- DOK2 (docking protein 2)
- POU2F2 (POU class 2 homeobox 2)
- NRF1 (nuclear respiratory factor 1)
- IRF2BP1 (interferon regulatory factor 2 binding protein 1)
- CACNA1D (calcium voltage-gated channel subunit alpha1 D)
- TNFRSF10C (TNF receptor superfamily member 10c)
- TSBP1 (testis expressed basic protein 1)
- LONRF3 (LON peptidase N-terminal domain and ring finger 3)
- DOCK5 (dedicator of cytokinesis 5)
- HIPK2 (homeodomain interacting protein kinase 2)
- LILRB3 (leukocyte immunoglobulin like receptor B3)
- SAMSN1 (SAM domain, SH3 domain and nuclear localization signals 1)
- SIX3 (SIX homeobox 3)
- TAL1 (TAL bHLH transcription factor 1, erythroid differentiation factor)
- CCR9 (C-C motif chemokine receptor 9)
- KAZN (kazrin, periplakin interacting protein)
- HEY2 (hes related family bHLH transcription factor with YRPW motif 2)
- JAK3 (Janus kinase 3)
- RAG2 (recombination activating 2)
- TSHR (thyroid stimulating hormone receptor)
- SPOCK2 (SPARC (osteonectin), cwcv and kazal like domains proteoglycan 2)
- GH1 (growth hormone 1)
- AKAP8L (A-kinase anchoring protein 8 like)
- AKAP1 (A-kinase anchoring protein 1)
- PDE1C (phosphodiesterase 1C)
- AFDN (afadin, adherens junction formation factor)
- DGAT1 (diacylglycerol O-acyltransferase 1)
- KCNMB1 (potassium calcium-activated channel subfamily M regulatory beta subunit 1)
- ATP10B (ATPase phospholipid transporting 10B (putative))
- ARC (activity regulated cytoskeleton associated protein)
- CDHR2 (cadherin related family member 2)
- TNFRSF4 (TNF receptor superfamily member 4)
- SLC4A1 (solute carrier family 4 member 1 (Diego blood group))
- ITGB6 (integrin subunit beta 6)
- OSBPL10 (oxysterol binding protein like 10)
- APOL3 (apolipoprotein L3)
- AHSP (alpha hemoglobin stabilizing protein)
- RGS14 (regulator of G protein signaling 14)
- CD58 (CD58 molecule)
- TIMP3 (TIMP metallopeptidase inhibitor 3)
- EHD2 (EH domain containing 2)
- CCL23 (C-C motif chemokine ligand 23)
- EGR3 (early growth response 3)

Decreased expression (100):
SLC3A1 POMT2 PDE6B BAHCC1 ZDHHC11 LRRC8E ZNF446 RNF122 SNAPC2 ADM LOC157562 TNS2 PRELID3A SLCO2A1 MICOS10P1 TMEM242 RPL23AP32 GABRB2 LOC730101 LMO2 IFT54 LAMP3 EGFL7 FLJ11710 PCOTH
INPP5J IRF6 LZTS3 GALK1 ZNF606 STX5 TRDMT1 ZNF211 KANSL1L ERCC6 INO80D NIPAL2 RHBDD3 ATP8B2 UBTD1 SLPI SENP7 KIAA0319L WDR25 TRIM25 RRAGB NCALD ADAP2 UPP1 GPATCH2L
WDR62 TFAP4 C5AR2 PLXNA3 PROS1 H2AC16 RPUSD2 ACSF2 KLRG1 KREMEN2 HS3ST3A1 NXPH4 FBXW7 COPZ2 PADI1 TBC1D17 ARHGEF17 ZNF510 TMEM254 CYP1A1 CASP3 SMPDL3B ZNF219 ADTRP USP19
SEMA4A TICAM1 ACBD4 ZNF137P HLA-J PLEKHO2 ZNF804A OSGIN1 CIRSR WLS TGFBR1 TUT1 ERN2 CSTA PLK3 MCOLN3 TAP1 GLB1L C19orf73 GIT1 RNF39 PLSCR4 HDAC5 MRPL41 DNAL4

Gene list: estradiol-5601
